Organism: Homo sapiens
Source: Enrichr library Sciplex Drug Perturbation Signatures 2025
Set type: genes differentially expressed after treatment with a drug or compound
Resource: https://jaspar.elixir.no/

Up-regulated or higher (499):
AAK1, ABCA10, ABCA5, ABCC5, ACSL3, ACTG1, ACTN1, ACTR2, ADAM22, ADGRG6, ADIPOR2, ADNP, AGO2, AHCYL2, AKAP9, AKT1, ALCAM, ANK3, ANKLE2, ANKRD11, ANKRD50, ANP32B, ANXA5, ANXA9, APBB2,
APLP2, APOD, APP, APPL1, AQR, ARFGEF1, ARFGEF2, ARHGDIA, ARL15, ARL6IP5, ARPC5, ARTN, ASH1L, ATAD2B, ATP5MC2, ATP6V1A, ATRX, ATXN1, ATXN7L3B, AURKA, B2M, BAG1, BASP1, BCAS3, BCAS4,
BCL2, BLTP1, BPTF, BRCA1, BRD2, BTBD9, BTG1, CALCR, CALM1, CALR, CAP1, CAPNS1, CASK, CBX5, CCDC186, CCDC83, CCND1, CCT2, CCT5, CD24, CDC42, CDC42BPA, CDC42SE1, CDPF1, CDV3,
CEACAM5, CHML, CIAO1, CLTC, CMBL, CMYA5, CNKSR3, CNPY2, COASY, COG5, COL4A5, COP1, CORO1B, CRABP2, CRACDL, CRIM1, CSDE1, CSNK1G1, CST3, CTNND2, CTSD, CUEDC1, CUL4B, CXXC5, DCDC2,
DDB2, DDOST, DHX32, DIAPH2, DMWD, DNAJC13, DNASE1, DNASE2, DOCK5, DPYD, DSTYK, DTNA, ECE1, EDC3, EEA1, EEF1A2, EEF2, EEIG1, EHMT1, EIF1, EIF2AK1, EIF3A, EIF4A1, EIF4G3, EIF5,
EIF5B, ELK4, ELP2, EMB, ENO1, EPB41L5, EPCAM, EPHA4, ERBB4, ERC2, ERCC6L2, ESD, ESR1, EVL, FAM174B, FBXO11, FBXO21, FGF13, FHIT, FKBP15, FRMD5, FRYL, FZR1, GAN, GAPDH,
GATA3, GINM1, GIPC1, GLG1, GMCL1, GNA11, GNB1, GOLGB1, GPCPD1, GPS1, GREB1, GSN, GTF3A, GULP1, H1-10, H2BC8, H3-3B, HACD3, HNRNPUL1, HP1BP3, HSH2D, HSP90AA1, HSP90AB1, HSPB1, HSPD1,
HSPH1, HUWE1, IFT74, IGFBP5, IMMP2L, IMPDH1, INO80D, INPP4B, INVS, IQGAP1, ITGA2, ITGB4, ITSN2, JAK1, JPT1, JPT2, KAT6A, KAT7, KATNIP, KDM5B, KEAP1, KIF5B, KMT2A, KPNA2, KPNA4,
KPNB1, KRIT1, KRT19, KRT8, KTN1, KYNU, LARP1, LARP4B, LDHA, LGALS3, LIMS1, LLGL2, LMBR1, LOC112694756, LRP1B, LRRFIP1, LRSAM1, MACC1, MACF1, MAP1B, MAST4, MAVS, MAX, MBD4, MBD5,
MCC, MDGA2, MDH2, MDM2, MDM4, MED13, MED13L, MED14, MIMS2, MLPH, MNAT1, MORF4L2, MRPL30, MRPS23, MRTFB, MTPN, MUC5B, MXD1, MYH14, MYO5A, MYO5C, MYO9A, MYOF, NACA, NALF1,
NAV1, NCAPD2, NCOA2, NDUFS5, NEBL, NIPAL2, NKAIN1, NMNAT2, NOL10, NOLC1, NOTCH3, NPAS3, NPM1, NR3C1, NRAS, NRG3, NRIP1, NRP1, NRXN1, NSD1, NSMCE2, OAZ1, OGA, OPA3, OSBP2,
OSBPL10, PABPC1, PACS1, PACS2, PAPOLA, PAPSS2, PARP14, PBX1, PCED1B, PCSK6, PCYT1A, PFDN4, PFKP, PGCKA1, PGPEP1, PGR, PIAS1, PLD3, PLK2, PLXND1, POGZ, POLD4, POTEF, PPM1H, PPP1R13B,
PPP1R9A, PPP3CA, PRDX4, PREX1, PRKG1, PRP4K, PRPF6, PRRC2C, PRXL2A, PSMC5, PSMD6, PTBP1, PTK2, PTMA, PTOV1, PTPN14, PTPRF, PTPRG, PTPRJ, PTPRK, PURA, RAB31, RAB3D, RALGAPA1, RALGPS2,
RAP1GDS1, RBL1, RBM33, RDX, RERG, RET, REV1, REXO2, RGS6, RHOB, RHOBTB3, RIC1, RIGI, RILPL1, RIMS2, RNASEH2C, RNF115, RNF121, RNF4, ROCK1, RPL10A, RPL12, RPL15, RPL23A, RPL29,
RPL30, RPL31, RPL38, RPL5, RPL7, RPL7L1, RPLP0, RPS15A, RPS2, RPS3, RPS6, RPTOR, RSL24D1, S100A10, S100A11, SAMD1, SAMD12, SBNO1, SCAF11, SCAF8, SCRN1, SCUBE2, SDC4, SEC61A1, SEMA3C,
SESTD1, SEZ6L2, SF3B1, SFSWAP, SGCG, SGMS1, SH3D19, SLC12A2, SLC1A5, SLC24A3, SLC31A1, SLC35D2, SLC39A6, SLC7A2, SLC9A1, SLCO3A1, SMAP1, SMARCA5, SMARCC1, SMG6, SMIM14, SNRPD2, SNX9, SOD1, SOX4,
SP100, SPIDR, SPRED2, SPTBN1, SPTLC2, SQSTM1, SRGAP1, SRSF10, ST3GAL1, STC1, STK24, STX16, STX18, STX6, SUMO2, SYMPK, SYNJ2BP, SYTL2, SYTL5, TAX1BP1, TBX2, TENT5A, TES, TEX14, TFDP2,
THSD4, TK1, TM7SF3, TMBIM6, TMEM117, TMEM131, TMEM135, TMEM150C, TMEM154, TMEM164, TMEM64, TMSB10, TMSB4X, TMX4, TNFRSF21, TNK2, TOB1, TOM1L2, TOP2B, TPD52L1, TPI1, TPR, TPT1, TRAPPC4, TRERF1,
TRIM56, TRIO, TRIP12, TTC1, TTC3, TXN2, TXNIP, UACA, UBB, UBE2I, UBE3A, UBL4A, UBN1, UBXN2A, UBXN4, UGCG, UHMK1, USP40, UXS1, VPS13D, VPS35, VPS72, VWA8, WASHC4, WDFY3,
YBX3, YME1L1, YTHDC2, YWHAB, YY1, ZBTB7A, ZC3HAV1, ZFP36L1, ZFPM1, ZHX2, ZKSCAN1, ZNF106, ZNF217, ZNF254, ZNF280D, ZNF516, ZNF609, ZNF678, ZNF75D, ZNF787, ZNF791, ZNRF1, ZNRF3, ZRANB2

Down-regulated or lower (499):
GALNT11, POLK, TNRC18, BMPR2, MB21D2, LRRC41, TPM4, ORC3, LMNA, TBC1D5, VMP1, ELOVL6, WWTR1, PDCD11, TTF2, CDC50A, DTNBP1, ELF4, EIF2S1, IQCK, EMSY, NDFIP1, MTFMT, HCFC1, ST8SIA4,
MAP3K1, OXR1, DHX9, PCNT, PUM2, PTRH2, RAD51C, ASAP1, RPS8, TOPBP1, SUMF1, SNX5, FBXO34, ARMH3, ECT2, SEC16A, NUDC, HACD2, GPATCH8, WDR59, CNNM4, SASH1, SETD1B, METTL15, ELOF1,
ATIC, SPPL2A, CSNK1A1, SMYD3, MRI1, CCNY, MAP3K2, GSE1, SENP2, SLC38A2, SSH1, IRS1, DTNB, SAP130, PIP5K1A, RHEB, GAPVD1, TP53BP1, PPP1R12A, IDH2, PAWR, VTI1A, PRKCI, TRIM37, PTGES3,
PCNX1, NSD2, YWHAZ, DCAKD, ANXA2, ATG7, GLCCI1, CLASP1, SKA2, DFFA, DYNC1LI1, RAB21, UBA2, NMT1, TMCC1, JMJD1C, RAB22A, GDI2, ATAD2, PDXDC1, NUMA1, UIMC1, LYPLA1, QPCTL, PPM1D,
RTN3, ZBTB35, ARID4B, ATXN2, CTPS2, POLE, PDS5A, PPIP5K2, CD81, SEC14L1, GTF2IRD1, CLINT1, HLCS, OGT, RAD51B, SYNCRIP, GSTCD, RNF13, DSCAM, CSE1L, MTHFD1, ANAPC11, RBM6, RAB11FIP3, RPS6KA3,
MYH9, SEC31A, RPS19, TMEM245, DCTN4, PHF21A, MAML3, SLC12A9, CCDC85C, CLIC4, BZW2, SIK3, ATF7IP, FOXO3, DYNC1H1, LMF1, SRSF4, TMTC2, PRC1, WBP4, NCOA3, RABEP1, RPS7, SLC6A14, KDM3B,
ST6GALNAC2, MAP7, ZBTB44, ADAT1, GPATCH2L, BMP7, BSG, EAPP, MTG2, GFRA1, CNOT4, RMND5B, TTLL10, ITPK1, EIPR1, EMCN, BCAS2, KDM4C, SCARB2, AREG, SLC25A2, ARPP19, PCNX4, MKI67, ARPC3,
PTEN, REV3L, MORC2, BICDL1, UGDH, GRB2, COA1, SYPL1, AP3B1, SORT1, MACROD1, TPM3, AGR2, MLLT3, TNKS2, EPC1, CDK13, ABHD3, RANBP17, MBTD1, CARMIL1, ZNF431, AHCTF1, ADCY1, OST4,
TET2, MUC1, PPCDC, CCSER1, CPSF4, TNPO2, PDSS2, NCOR1, TRIP11, WDR33, PKM, IGF1R, RBM39, DPM1, PRMT2, MICU2, ZNF703, EIF3H, MLXIP, SART1, ATG10, FOXP1, THOC7, SEC23A, APPBP2,
CDK5RAP2, ANKS1B, PTPRE, MAPKAP1, ERN1, CSPP1, DHDDS, NMD3, PDE8A, VKORC1L1, NELFCD, PTPN3, ZNF730, AGAP1, TJP1, ITCH, NUMB, GEN1, PRR11, LTBP1, BAZ1A, KDELR2, CADPS2, PBX3, TFF1,
RAB6A, HIVEP3, RAD9A, PPIB, CAPN7, DDX6, CPEB3, ARFIP1, IDI1, TRMT2B, CABLES1, UNK, RBL2, DIAPH1, FANCI, GPATCH2, RAPGEF2, ATP1B1, PLXDC2, METTL2A, GNA12, MBTPS1, FAF1, SYNE2, VRK1,
FXYD3, CA8, SLC4A10, CHD4, PTGES2, SLC6A4, SPICE1, MAPK1IP1L, RABGAP1, LDLR, UBAP2, SLC16A7, ABHD17C, NRCAM, MTOR, TMEM44, RPS24, PRKCSH, TBC1D1, JARID2, IFI6, DYRK1A, ETNK1, INO80, MTF2,
MAP4, UBXN7, SERPINH1, USP32, RAB7A, UQCR10, IGSF1, SSU72, RNF38, CHD6, MLLT10, XPO6, FNDC3A, PMEPA1, GRHL2, MACROD2, UBE2D2, MAP3K3, UBR4, SYTL4, WAPL, SLC38A1, RIPK1, PSMB7, FANCM,
CD58, YY1AP1, PCBP3, ATP1A4, DNAJC11, PARN, UBE4B, WDR73, GPHN, BRD4, HMGB1, PKP4, R3HDM2, SSR2, RTN4, SMG5, BCR, CUL5, NFAT5, RPS25, ITGB1, PPP2R3A, SMURF1, WEE1, EPB41L2,
SS18L1, ZC3H14, FBXO42, FUS, BRIP1, RCOR1, STARD13, TMX1, PPP1R12B, ITPKC, PARD6B, GOLPH3L, KAZN, TNPO1, SIPA1L1, MAGI3, CCDC47, RAB10, CACNG4, UQCRC1, CDC123, PDE6D, DHTKD1, SLC25A1, TLK1,
STAT3, RANBP9, ESYT1, SFXN1, SPATS2, CDKAL1, XBP1, PPM1G, IFITM3, SPTAN1, CUX1, SNRNP200, GTF3C1, SLF2, BICD1, CCDC125, JUND, COX8A, ZFHX3, ZER1, EEF2K, UBE3C, CSTPP1, MARK4, LYPD6B,
STAM2, FMN1, SSH2, KIF23, NUP98, FDPS, RPS10, RMDN1, ADGRV1, XPO5, TBC1D16, POLR2A, PTPRS, MINDY3, DNMBP, ASPM, MAP4K3, NIN, FUCA2, LATS2, ARID4A, TOX4, PAFAH1B1, EMP2, ATP2A2,
SLC25A24, DEPDC1B, VDAC2, KARS1, CEMIP2, SEC11A, NEDD4, SPG7, MMS22L, SCYL1, UVRAG, ORAI2, STRN3, HSPA9, PLEKHF2, TRIM33, FTH1, NOP58, TXNDC11, ZNF367, CDC42SE2, RBM47, HS6ST3, TUBD1, BTBD7,
FOXO1, FANCA, SREBF2, RPS29, MIDEAS, VSIG10, GATAD2A, KIAA0232, TACC2, MREG, DMTF1, TOP2A, PPP2R5C, WWOX, GABPB1, PCDH7, ZMYM5, GPC6, CAPZA1, CRTC3, PUS7, DAAM1, SETD5, MICU1, ESRP1,
EYA3, DLC1, RPS21, FKBP4, ACYP2, NT5C2, HM13, DBNDD1, POM121, RC3H1, PPP6R2, NRDC, AK1, TANC2, LMAN2, HSP90B1, AHI1, TCF7L1, UPF2, TRAP1, IQCB1, CENPP, PRPF3, LARGE1

Gene list: MCF7 AICAR 100NM 24H
